# GRN

Organism: Homo sapiens
Source: Harmonizome dataset CM4AI KOLF21J CRISPRi Gene Perturbation Atlas
Set type: gene perturbation
Association: gene-gene perturbation associations by differential expression of gene A following perturbation of gene B
Measurement: gene expression by RNA-seq

granulin. Granulins are a family of secreted, glycosylated peptides that are cleaved from a single precursor protein with 7.5 repeats of a highly conserved 12-cysteine granulin/epithelin motif. The 88 kDa precursor protein, progranulin, is also called proepithelin and PC cell-derived growth factor. Cleavage of the signal peptide produces mature granulin which can be further cleaved into a variety of active, 6 kDa peptides. These smaller cleavage products are named granulin A, granulin B, granulin C, etc. Epithelins 1 and 2 are synonymous with granulins A and B, respectively. Both the peptides and intact granulin protein regulate cell growth. However, different members of the granulin protein family may act as inhibitors, stimulators, or have dual actions on cell growth. Granulin family members are important in normal development, wound healing, and tumorigenesis. [provided by RefSeq, Jul 2008] (NCBI Entrez Gene Database, 2896)

Increased expression (254):
PIK3R6, MYBPC1, VSTM1, SIRPB2, TGM1, LOC390937, PCDHA6, SLC22A24, IL19, GP2, CHRNB2, TMPRSS12, SFXN3, CFAP43, GALNT15, MAG, CALHM2, IP6K3, POPDC2, DKK2, KRT15, ZNF804A, EMCN, CLXN, FNDC9,
SLC24A5, FGF9, MMP20, CDH5, ADAMTSL2, CX3CR1, AMER2, PNMA5, PLIN1, PPBP, CEP295NL, CAPS, AIFM3, SLC35G6, TMEM151A, TMEM176A, CXorf65, LRG1, OR52B2, ZNF324, ACTR6, PLEKHM2, BHMT2, GALR2, ATP1A4,
ACY3, PARP10, MS4A15, C9orf152, SCNN1G, TNFSF18, ANKRD34A, SFTPB, C11orf87, ADAMTSL5, GADL1, ABCG5, MYOM3, IDH2, CIMIP2B, HBG2, SPEM1, PKD2L1, TBC1D3L, APOBEC3H, UGT1A10, TREX2, BDKRB2, SMTNL1, C15orf62,
TNFRSF11B, GBP5, CPNE8-AS1, NOTCH2NLB, ZNF593OS, GARIN6, PLPP4, CCN4, CCDC198, CCN5, DEPP1, DDC, HNF1A, SOAT2, COX8C, PCDHA7, DNMT3L, ERAS, FRMD7, HBA2, GJA3, XPNPEP2, RHOXF2B, SLC6A19, LILRA6,
GGT5, ARL5C, ZAR1L, PABPC1L2B, FAM131C, SAMD15, CLDN22, CCR4, GZMA, IL5, IL31RA, NXPE4, SLC6A4, SULT1C3, RSAD2, OR56A4, NLRC4, S100A14, ANKRD63, NANOGNB, WFDC6, TDRD10, TMEM132D, IL17REL, ITPKA,
APOL4, SLITRK1, ABCA10, CSPG4, CHRFAM7A, HTR2A, PCDHGB5, SLC6A12, CPA2, HUS1B, TCAP, RIBC1, MOBP, NXF2B, MSMP, LGALS9C, TTC22, LRRC24, SOSTDC1, CTSS, GABRR1, PCDHGA3, VWA7, ZCCHC12, ASTL,
SIRPD, IGSF1, GPR62, GALNTL5, PTPN7, PRSS22, GREM1, ERAP2, TTC36, RBP4, PPP1R3G, AREG, NDUFB6, KIAA1755, FOXP3, AOC1, DNAH8, GPT, ADRA1B, SIDT1, SPDEF, C14orf180, NUP37, RFPL2, ANKRD24,
TRIM5, EBF1, NKTR, PSMB4, AP2A1, XPO7, ZSCAN21, FAM216A, KLF3, ZNF610, LDLRAP1, TRIM24, ALG12, WDR35, MESD, ENGASE, PRRX2, SMIM45, RCBTB1, CCDC169, SFXN1, ARHGEF15, TFEB, FAM131B, KCNG2,
TXNDC15, SLC16A11, ADAM29, FOXM1, ZNF48, KMT2D, RAD52, TP53RK, ACSF3, TSN, TVP23A, PACSIN3, EEFSEC, USP31, ZNF770, DNTTIP2, DDX49, SUFU, DUSP14, CREBZF, DNMBP, FUCA2, DMD, GLIPR2, INPP4B,
CFAP57, CEPT1, VHL, LRRN1, CD74, ATXN7L1, GPHRB, SHC3, DHX40, LENG1, RAB7A, ABCB7, PGD, PGM5, CNIH1, IKBKG, UBR4, PPM1J, CD7, PUDP, PRPS1, VAT1L, NOS1, INIP, MTMR3,
GOT2, ITGB5, MRI1, AXL

Decreased expression (121):
- MASP1 (MBL associated serine protease 1)
- RBM44 (RNA binding motif protein 44)
- KCNK10 (potassium two pore domain channel subfamily K member 10)
- B3GNT4 (UDP-GlcNAc:betaGal beta-1,3-N-acetylglucosaminyltransferase 4)
- MAGEE1 (MAGE family member E1)
- SLFN13 (schlafen family member 13)
- LOC124904542 (uncharacterized LOC124904542)
- TSSK6 (testis specific serine kinase 6)
- CALCRL (calcitonin receptor like receptor)
- PTPRH (protein tyrosine phosphatase receptor type H)
- DMP1 (dentin matrix acidic phosphoprotein 1)
- ANKRD65 (ankyrin repeat domain 65)
- INHBC (inhibin subunit beta C)
- TNNT2 (troponin T2, cardiac type)
- GABBR2 (gamma-aminobutyric acid type B receptor subunit 2)
- MPL (MPL proto-oncogene, thrombopoietin receptor)
- ACKR3 (atypical chemokine receptor 3)
- C8orf74 (chromosome 8 open reading frame 74)
- LRRC39 (leucine rich repeat containing 39)
- USP13 (ubiquitin specific peptidase 13)
- THRSP (thyroid hormone responsive)
- FBLN7 (fibulin 7)
- SLC5A10 (solute carrier family 5 member 10)
- ECM1 (extracellular matrix protein 1)
- ITIH4 (inter-alpha-trypsin inhibitor heavy chain 4)
- OR10AG1 (olfactory receptor family 10 subfamily AG member 1)
- SLC25A30 (solute carrier family 25 member 30)
- EIPR1 (EARP complex and GARP complex interacting protein 1)
- KY (kyphoscoliosis peptidase)
- SIM1 (SIM bHLH transcription factor 1)
- TENT5D (terminal nucleotidyltransferase 5D)
- SPDYE10 (speedy/RINGO cell cycle regulator family member E10)
- ARL13A (ARF like GTPase 13A)
- FIBIN (fin bud initiation factor homolog)
- RANBP3L (RAN binding protein 3 like)
- CYS1 (cystin 1)
- NKX6-2 (NK6 homeobox 2)
- CBX8 (chromobox 8)
- PLN (phospholamban)
- SPINK9 (serine peptidase inhibitor Kazal type 9)
- DNAH12 (dynein axonemal heavy chain 12)
- TRABD2A (TraB domain containing 2A)
- ACYP2 (acylphosphatase 2)
- SANBR (SANT and BTB domain regulator of CSR)
- AGAP5 (ArfGAP with GTPase domain, ankyrin repeat and PH domain 5)
- SHC2 (SHC adaptor protein 2)
- PCDH19 (protocadherin 19)
- HSF5 (heat shock transcription factor 5)
- PATJ (PATJ crumbs cell polarity complex component)
- KCNH8 (potassium voltage-gated channel subfamily H member 8)
- ACP2 (acid phosphatase 2, lysosomal)
- PBX1 (PBX homeobox 1)
- MAPK12 (mitogen-activated protein kinase 12)
- SH3YL1 (SH3 and SYLF domain containing 1)
- SMKR1 (small lysine rich protein 1)
- XRCC6 (X-ray repair cross complementing 6)
- MMP11 (matrix metallopeptidase 11)
- KLC2 (kinesin light chain 2)
- GJA4 (gap junction protein alpha 4)
- RANBP6 (RAN binding protein 6)
- RUMY3 (RUMY family member 3)
- STARD5 (StAR related lipid transfer domain containing 5)
- KEL (Kell metallo-endopeptidase (Kell blood group))
- UNK (unk zinc finger)
- IQUB (IQ motif and ubiquitin domain containing)
- SPAST (spastin)
- RYR2 (ryanodine receptor 2)
- DAPK1 (death associated protein kinase 1)
- CHAF1A (chromatin assembly factor 1 subunit A)
- PXDN (peroxidasin)
- RBM27 (RNA binding motif protein 27)
- GATC (glutamyl-tRNA amidotransferase subunit C)
- CTXN1 (cortexin 1)
- EXOSC10 (exosome component 10)
- PDIA3 (protein disulfide isomerase family A member 3)
- ATP6V1A (ATPase H+ transporting V1 subunit A)
- CNTN2 (contactin 2)
- REV3L (REV3 like, DNA directed polymerase zeta catalytic subunit)
- LTB4R (leukotriene B4 receptor)
- THNSL1 (threonine synthase like 1)
- TTC31 (tetratricopeptide repeat domain 31)
- TRIM11 (tripartite motif containing 11)
- RPL37 (ribosomal protein L37)
- SPATA33 (spermatogenesis associated 33)
- ITFG1 (integrin alpha FG-GAP repeat containing 1)
- UNG (uracil DNA glycosylase)
- MARCKS (myristoylated alanine rich protein kinase C substrate)
- RNASEK (ribonuclease K)
- ZNF585B (zinc finger protein 585B)
- RNF169 (ring finger protein 169)
- CLOCK (clock circadian regulator)
- HPD (4-hydroxyphenylpyruvate dioxygenase)
- FAM86B1 (family with sequence similarity 86 member B1 (gene/pseudogene))
- DGKG (diacylglycerol kinase gamma)
- CYP2B6 (cytochrome P450 family 2 subfamily B member 6)
- IL15RA (interleukin 15 receptor subunit alpha)
- TPST2 (tyrosylprotein sulfotransferase 2)
- FZD9 (frizzled class receptor 9)
- MSI1 (musashi RNA binding protein 1)
- DCAF6 (DDB1 and CUL4 associated factor 6)
- PLEKHG5 (pleckstrin homology and RhoGEF domain containing G5)
- AUTS2 (activator of transcription and developmental regulator AUTS2)
- NOP14 (NOP14 nucleolar protein)
- ISY1 (ISY1 spliceosome associated protein)
- PRPF40A (pre-mRNA processing factor 40A)
- LRP10 (LDL receptor related protein 10)
- RASL12 (RAS like family 12)
- LEMD1 (LEM domain containing 1)
- SSBP4 (single stranded DNA binding protein 4)
- PRIMPOL (primase and DNA directed polymerase)
- ECE1 (endothelin converting enzyme 1)
- CDC45 (cell division cycle 45)
- FPGT (fucose-1-phosphate guanylyltransferase)
- RMDN3 (regulator of microtubule dynamics 3)
- ALDOC (aldolase, fructose-bisphosphate C)
- SH3BP1 (SH3 domain binding protein 1)
- RNASEH1 (ribonuclease H1)
- PQBP1 (polyglutamine binding protein 1)
- SETD5 (SET domain containing 5)
- VAPA (VAMP associated protein A)
- INPP5E (inositol polyphosphate-5-phosphatase E)
